GSE166315_5_v_0_docetaxel_mouse
Mus musculus (genes given as human orthologs), Harmonizome dataset RummaGEO Drug Perturbation Signatures

human integrin î²3 rescued kockout pymt bo1 cells treated dmso rep [b3ko hb3 strain background c57bl/6 murine breast cancer (luminal b like) {beta}3 knockout retroviral rescue functional (hî²3) 24hr vs human integrin î²3 rescued kockout pymt bo1 cells treated dtx rep [b3ko hb3 strain background c57bl/6 murine breast cancer (luminal b like) {beta}3 knockout retroviral rescue functional (hî²3) 10nm docetaxel 24hr (RummaGEO, )

Study: GSE166315
Link: https://rummageo.com/term-search?q=GSE166315
Set type: drug perturbation
Association: gene-drug perturbation associations by differential expression of gene following drug perturbation
Measurement: gene expression by RNA-seq

Increased expression (1173):
ABCA1, ABCA2, ABCB8, ABCD2, ABHD3, ABHD4, ABHD5, ABHD8, ABR, ABTB1, ACAA2, ACAD10, ACAD11, ACAD8, ACADS, ACBD5, ACE, ACOX1, ACOX3, ACSM4, ACSS2, ADAMTS4, ADAMTS7, ADARB1, ADCY6,
ADD1, ADD2, ADGRA1, ADGRG1, ADH7, ADRB2, ADSS1, AFAP1L2, AGA-DT, AGPAT4, AGTRAP, AHI1, AIFM2, AIG1, AK1, AKNAD1, AKR1A1, AKT3, ALCAM, ALDH1A3, ALDH1L1, ALDH3A1, ALDH3B1, ALDH4A1, ALDH6A1,
ALDOC, AMDHD2, ANGPT2, ANKH, ANKRD22, ANO10, ANO3, ANXA4, AOPEP, AOX1, AP1S2, AP3M2, AP5S1, APAF1, APBB1, APH1B, APLP2, APOBEC1, APOLD1, APP, AQP1, AQP3, ARAP2, ARC, ARFGAP3,
ARHGAP18, ARHGAP27, ARHGAP45, ARHGAP6, ARHGEF3, ARMCX1, ARMCX6, ARNT2, ARRDC1, ARRDC2, ARRDC3, ARSA, ASAP3, ASB3, ASB7, ASPA, ASS1, ATF3, ATG14, ATG9B, ATOH8, ATOSA, ATP13A2, ATP13A4, ATP6V1A,
ATP6V1D, ATP6V1E1, ATRAID, AUH, AVIL, AZIN2, B3GNT8, B4GALT1, B9D1, BAIAP2, BBC3, BBS7, BCAS3, BCKDHA, BCL11B, BCL2L11, BET1, BGLAP, BHLHE22, BHLHE41, BMAL2, BMF, BMP2, BNIP3L, BOD1,
BPHL, BSCL2, BSND, BST2, BTBD2, BTC, BTG2, C12orf57, C16orf46, C16orf54, C1QTNF1, C1RL, C2orf81, C8G, CA13, CA5B, CACNB3, CADM1, CALCOCO1, CAMK1, CAMK2B, CANX, CAPN5, CARHSP1, CASP3,
CASP7, CCDC27, CCDC28A, CCDC68, CCDC88C, CCL2, CCL5, CCN5, CCNB2, CCNG1, CCNG2, CCPG1, CCSER1, CCSER2, CD109, CD1D, CD276, CD28, CD300LB, CD38, CD55, CD68, CD80, CD81, CDA,
CDC42BPG, CDC42EP2, CDC42SE1, CDH12, CDHR1, CDIP1, CDK19, CDKN1B, CDS2, CEBPB, CELF5, CEMIP, CEP164, CEP97, CERCAM, CERK, CHD6, CHDH, CHMP1A, CHMP5, CHPT1, CHRNB2, CHST2, CIMAP1C, CIRSR,
CISH, CKAP2, CKB, CKMT1B, CLN3, CLN8, CLU, CMPK2, CMTM3, CNNM2, CNP, COL18A1, COL4A5, COL4A6, COL6A1, COMMD3, CORO2A, COTL1, COX7A2L, COXFA4L3, CP, CPE, CPNE2, CPNE3, CPPED1,
CPQ, CPT1A, CRABP2, CRBN, CREBL2, CREBRF, CREG1, CRIP2, CROT, CSAD, CSGALNACT1, CSTB, CTDSP2, CTNNAL1, CTNNB1, CTNS, CTPS2, CTSA, CTSB, CTSD, CTSH, CTSL, CTSO, CTXN1, CUEDC1,
CUL7, CX3CL1, CXCR4, CXXC4, CYB561, CYB561A3, CYB5A, CYP26B1, CYP2U1, CYP39A1, CYP4V2, CYTH1, D2HGDH, DAPK1, DAPP1, DBP, DCAF4, DCAF6, DCAF8, DCC, DCHS1, DCTN2, DCXR, DDIT4, DECR1,
DEF6, DENND2B, DENND2C, DGKA, DGLUCY, DHH, DHRS7, DHX40, DHX58, DIO2, DIXDC1, DLGAP2, DMPK, DMRTA1, DNAH2, DNAJC28, DNAL4, DNASE1L1, DNM3, DNPEP, DOCK10, DPY19L3, DPYD, DTX3L, DTX4,
DUSP1, DYNC2LI1, DYRK1B, DYRK3, DYSF, DZANK1, DZIP1, ECM1, EDA2R, EEIG1, EEIG2, EFNA4, EID1, EIF2AK3, EIPR1, ELK1, ELMO1, EMILIN1, EMILIN2, EMP2, EPB41L1, EPHB4, EPHB6, EPHX1, EPM2A,
EPN2, EPS8, ERBB3, ERBIN, ERCC5, ESPN, ESYT3, ETFBKMT, ETFRF1, ETNK1, ETV1, EVPL, EXOC2, EXOC4, EXOC7, EZH1, F13A1, F8, FAABTP, FAH, FAM114A1, FAM117A, FAM13A, FAM171A2, FAM171B,
FAM180A, FAM234A, FAM32A, FAM43A, FAS, FBH1, FBXL16, FBXL20, FBXL3, FBXO3, FBXO31, FBXO32, FBXO34, FBXO8, FBXW4, FBXW9, FCHSD1, FER1L6, FEZ1, FLRT3, FNDC10, FNDC3A, FOXL1, FOXN3, FOXO3,
FOXO4, FOXRED2, FRAT1, FRK, FRMD8, FTL, FUCA1, FUT7, FUT8, FZD1, GAA, GAB1, GABARAP, GABARAPL1, GABRE, GADD45A, GALNT15, GALT, GAMT, GAS1, GAS7, GATD1, GDF15, GFRA1, GFRA4,
GGT7, GHITM, GJC2, GLA, GLB1L, GLIS3, GLMP, GLP1R, GLRB, GM2A, GMNN, GNA15, GNAZ, GNE, GNPDA1, GNPDA2, GOLPH3L, GOSR2, GPNMB, GPR108, GPR132, GPR146, GPR87, GPRASP1, GPRC5B,
GPRIN3, GPSM2, GRAMD1A, GRAMD1B, GREB1, GREM1, GRN, GSAP, GTPBP2, GTSE1, H1-0, H1-10, H2AZ2, HACL2, HAO1, HAP1, HAPLN3, HBP1, HDAC6, HDX, HECA, HECTD3, HEG1, HES6, HEXB,
HEXIM1, HGSNAT, HID1, HIP1, HK1, HLTF, HM13, HMCN2, HMG20A, HMG20B, HOGA1, HP1BP3, HS1BP3, HSD17B11, HSD3B7, HSPA12A, HSPA1A, HSPA2, HSPB8, HYAL1, ID1, ID2, ID4, IDH1, IDO2,
IDUA, IFI27L2, IFI35, IFIH1, IFT122, IFT46, IFT80, IGF2R, IKBIP, IL10RB, IL11RA, IL12RB1, IL15, IL17RB, IL17RD, IL1R1, IL1RN, IL33, INAVA, INHBB, INKA1, INKA2, INPP1, INPP5D, INPP5E,
INPP5K, INSIG2, IP6K1, IP6K2, IP6K3, IRF2BP2, IRF7, IRF9, IRGQ, ISG15, ISOC2, ITGA1, ITGA2B, ITGA8, ITGAX, ITGB2, ITGB4, ITGB5, ITGB8, ITGBL1, ITM2B, ITM2C, ITPRID1, JAG1, JUP,
KANK1, KANSL1L, KCNE5, KCNH5, KCTD2, KDM4A, KDM5B, KDM7A, KDSR, KHNYN, KIAA0040, KIF26B, KIF3C, KIF9, KITLG, KLC4, KLF9, KLHL13, KLHL24, KLHL26, KLHL28, KLHL42, KLHL5, KLHL8, KLHL9,
KLRG2, KRT13, KRT15, KRT16, KRT8, LAMC1, LAMP1, LAMP2, LANCL1, LGALS3BP, LGALS9, LGMN, LHFPL2, LIF, LIPA, LIX1L, LMBRD1, LOXL3, LPIN1, LRRC28, LRRC56, LRRC75B, LTC4S, LY6E, LYPLA1,
LYSMD1, LYSMD4, LZTR1, MAF, MAF1, MAFA, MAGED2, MAML3, MAMSTR, MAN2A2, MAN2B1, MANBA, MAP1LC3A, MAP1LC3B, MAP2K6, MAP3K5, MAP3K7, MAP3K9, MAP4K2, MAPK8IP1, MAPKAPK3, MAPKBP1, MARCHF4, MARCHF8, MARCHF9,
MARCKS, MASP1, MAT2B, MATN1, MCCC2, MCOLN2, MCTP2, MDM2, MDM4, MEF2C, MEGF10, MEGF6, METTL21A, METTL27, MFGE8, MFSD1, MGAT3, MGLL, MGP, MGST1, MIB2, MIMS2, MINDY2, MINDY4, MIP,
MISO1, MISP, MITF, MKRN1, MLEC, MMP11, MMP15, MMP28, MOSPD1, MOV10, MPP1, MPP7, MPPE1, MPV17L, MRC2, MRPL23, MTCH1, MTFR1L, MTMR11, MTMR3, MTNR1B, MTURN, MVD, MXD1, MXD4,
MXI1, MXRA7, MXRA8, MYBL1, MYCBP2, MYD88, MYH1, MYLIP, MYO5C, MYO6, MYOM3, NAAA, NACC2, NAGK, NANOS1, NAPB, NAPEPLD, NAPG, NARF, NAT9, NATD1, NBL1, NBR1, NCEH1, NCK2,
NDFIP1, NDRG4, NECAB2, NECTIN2, NECTIN4, NEDD9, NEIL1, NEK8, NEURL1B, NEUROG2, NGFR, NIBAN1, NICN1, NIPAL3, NIPSNAP1, NKIRAS2, NKX3-1, NLRC5, NME3, NOTCH1, NOTCH3, NOTUM, NPC2, NPRL3, NPTX1,
NR3C1, NREP, NRN1, NT5E, NUCB1, NUDT22, NXN, NXPH3, NXT2, OAS3, OAZ2, ODAD2, OGA, OGDHL, OLFM1, OLFML2B, ORAI2, OTOP1, OXLD1, P2RX4, P2RX7, P3H3, PADI1, PADI2, PAPPA2,
PAQR7, PAQR8, PARD3B, PARP10, PARP11, PARP12, PARP14, PARP16, PARP9, PBXIP1, PC, PCDH7, PCMTD1, PCMTD2, PDCD4, PDCL, PDE5A, PDGFRA, PDGFRB, PDK2, PDRG1, PDZD7, PDZRN3, PELI3, PER3,
PERP, PFKFB2, PGBDF, PGPEP1, PHETA1, PHEX, PHF21A, PHKB, PHLDA3, PHTF1, PI4K2B, PICK1, PID1, PIDD1, PIERCE1, PIGP, PIK3IP1, PIK3R1, PIK3R2, PIK3R3, PIK3R4, PINK1, PIP4K2C, PITPNC1, PLA2G1B,
PLA2G7, PLAT, PLCE1, PLCH2, PLD3, PLD4, PLEK2, PLEKHA2, PLEKHG6, PLIN3, PLK5, PLLP, PLTP, PLXDC1, PLXND1, PM20D2, PMAIP1, PMM1, PNKD, PNMA5, PNPLA7, PNPLA8, PNRC1, POLK, POU2AF1,
POU2AF3, PPARGC1A, PPM1H, PPM1K, PPP1R9B, PPP3CA, PRDM6, PRKCB, PROS1, PRPH, PRPS2, PRPSAP2, PRRG4, PRSS12, PRXL2A, PSAP, PSMB9, PSME1, PSRC1, PSTPIP1, PTGES, PTGR1, PTGR2, PTGS1, PTK2B,
PTK7, PTN, PTP4A3, PTPDC1, PXYLP1, PYROXD2, QPCT, QSOX1, RAB13, RAB27B, RAB31, RAB36, RAB43, RAB5B, RAB7B, RABGAP1, RAI2, RALGDS, RAP1GAP, RAP2B, RASA2, RASGEF1A, RB1, RBL2, RBM43,
RCAN3, RDH10, RECK, RELL2, REPS2, RESF1, RET, RETREG2, RETREG3, REV1, RFX5, RGL1, RGL3, RGMB, RGS12, RGS17, RHBDL2, RHCE, RHEBL1, RHO, RHOD, RHOQ, RHOV, RHPN1, RIGI,
RILPL1, RIN2, RINL, RNASE4, RNASEL, RNF128, RNF135, RNF144B, RNF145, RNF167, RNF169, RNF32, RNF41, ROBO3, ROPN1L, RPL10, RRAGD, RSAD2, RSRP1, RTKN, RUNDC3B, S1PR2, SAMD12, SAMTOR, SARAF,
SASH1, SBK1, SCAI, SCAMP1, SCAPER, SCARA5, SCARB2, SCMH1, SCN1B, SDCBP, SDSL, SEC14L5, SEC31B, SELENOM, SEMA3F, SEMA5A, SEMA6A, SEMA6C, SEMA6D, SEPTIN9, SERINC1, SERINC3, SERINC5, SERPINE2, SERPINI1,
SESN2, SESN3, SFT2D2, SGSM2, SH2D5, SH3BGRL, SH3BGRL2, SHC1, SHC2, SHISA4, SIGLEC15, SIRT2, SKAP2, SLAIN1, SLC12A6, SLC14A1, SLC19A2, SLC22A23, SLC25A20, SLC25A27, SLC25A36, SLC25A45, SLC27A1, SLC2A8, SLC2A9,
SLC31A2, SLC35E3, SLC38A6, SLC38A9, SLC40A1, SLC43A2, SLC44A1, SLC4A11, SLC5A5, SLC66A3, SLC67A1, SLC67A2, SLC8B1, SMAD3, SMAD6, SMARCA2, SMIM14, SMIM20, SMOX, SNCG, SNN, SNRK, SNTB2, SNX33, SORD,
SORL1, SOX4, SP100, SPG21, SPICE1, SPP1, SPSB2, SQSTM1, SSC5D, SSPN, SSTR3, ST3GAL3, ST3GAL4, ST6GAL1, STAB1, STAT1, STAT2, STING1, STK11IP, STK25, STK36, STMP1, STOX1, SULF2, SUN2,
SUPT4H1, SUSD6, SYAP1, SYNC, SYNGR1, SYT1, SYT17, TAP1, TAP2, TAPBP, TAS1R2, TAX1BP1, TBC1D17, TBC1D32, TBC1D8, TCAF1, TCEA3, TCEANC, TCF7L2, TCIM, TCIRG1, TCN2, TCP11L2, TCTN2, TDO2,
TEC, TECPR1, TEF, TENT5A, TES, TEX15, TFDP2, TGFB3, TGFBI, TGM2, TGM5, THBS2, THBS3, THNSL2, THRB, THSD4, TIA1, TLE6, TLR3, TLR4, TM7SF3, TMC6, TMCO6, TMED4, TMEM106B,
TMEM132A, TMEM140, TMEM150A, TMEM167B, TMEM169, TMEM179, TMEM207, TMEM229B, TMEM25, TMEM255A, TMEM43, TMEM50A, TMEM53, TMEM63B, TMEM65, TMEM86A, TMEM9, TMUB2, TMX4, TNFRSF9, TNXB, TOR3A, TOR4A, TP53INP1, TP53INP2,
TPBGL, TPP1, TPRG1L, TRAF4, TRAFD1, TRIB2, TRIM11, TRIM21, TRIM7, TRNP1, TRPS1, TRPV2, TRPV4, TSPAN12, TSPAN17, TSPYL1, TTC12, TTC33, TTC39A, TTYH2, TUBA1A, TUBA1B, TUBB, TUBB3, TUBB4B,
TUBB6, TWSG1, TXNDC16, TXNIP, TYK2, UAP1L1, UBALD2, UBE2B, UBE2H, UBE2L6, UBL3, UBTD1, ULK2, UNC80, USP18, USP20, USP22, VAMP5, VAV3, VGLL4, VIPAS39, VPS18, VPS26C, VSIG10, VSIR,
VWA7, WBP1, WDR13, WDR19, WDR35, WDR45, WDR6, WDR72, WDR81, WDR91, WDSUB1, WFDC3, WIPI1, WNT10A, WNT6, WNT9A, WWTR1, XAF1, XDH, YIPF1, YIPF3, YIPF4, YPEL1, YPEL2, YPEL3,
YPEL5, ZAN, ZBTB4, ZBTB7C, ZC2HC1C, ZC3H6, ZCCHC24, ZDHHC15, ZER1, ZFAND2A, ZFAND3, ZFAND5, ZFYVE1, ZFYVE21, ZFYVE27, ZNF219, ZNF365, ZNF394, ZNF688, ZNF76, ZNF8, ZNF839, ZSCAN21

Decreased expression (738):
AARS1, AATF, ABCC1, ABCF1, ABCF2, ABL2, ACTB, ACTG1, ADAM19, ADAMTS1, ADSL, AHCTF1, AHSA1, AJUBA, AK4, AK5, AKAP12, AKT1, ALDH18A1, ALDH1L2, AMOTL2, ANAPC1, ANGPTL4, ANKIB1, ANKRD1,
ANKRD11, ANKRD13A, ANKRD27, ANXA3, AP2A2, AP2M1, APLN, ARGLU1, ARHGEF18, ARK2C, ASIP, ATAD2, ATAD5, ATF4, ATG4D, ATIC, ATM, ATP10A, ATP13A1, ATRIP, AURKB, AXL, BANP, BAZ1A, BCAR3,
BCAT1, BCL2L13, BCOR, BDP1, BEND3, BEST3, BHLHE40, BICD2, BIRC5, BLM, BLTP3A, BMP2K, BMPER, BMS1, BNC1, BOP1, BPNT1, BPTF, BRCA2, BRPF1, BTAF1, BYSL, BZW2, C18orf54, CAMSAP1,
CARS2, CASP8AP2, CAVIN2, CBX5, CCDC134, CCDC137, CCDC86, CCDC9B, CCM2, CCN1, CCN2, CCN4, CCND3, CCNE1, CCNE2, CCNYL1, CCT2, CCT3, CDC25A, CDC42BPA, CDC42EP3, CDC6, CDC7, CDCA2, CDCA4,
CDH18, CDH2, CDK12, CDK2, CDK6, CDR2, CEP135, CEP170, CEP192, CEP295, CEP83, CERS6, CHAC1, CHAF1A, CHAF1B, CHAMP1, CHCHD4, CHD8, CHSY1, CHTF18, CINP, CKAP5, CLASP2, CLCF1, CLDN12,
CLIP2, CLPP, CLSPN, CLUH, CNN2, CNOT9, CNTNAP4, COL7A1, COL8A1, COQ10B, CRIM1, CSF1, CSK, CSRNP1, CSTF2, CTBP1, CTDP1, CTDSPL, CTPS1, CUBN, CXADR, CYB5R1, DAAM1, DBF4, DCAF15,
DCBLD2, DCTD, DCUN1D5, DDAH1, DDI2, DDX11, DDX18, DDX20, DDX21, DDX27, DDX56, DHODH, DHRS13, DHRS9, DICER1, DIS3, DKC1, DLK2, DLX2, DNA2, DNAJC11, DNAJC2, DNAJC21, DNMT1, DOCK5,
DPH2, DPH5, DSCC1, DTNB, DUSP3, DUSP5, DUSP9, DUT, DYRK2, E2F4, E2F7, E2F8, EAF1, EBNA1BP2, EEA1, EFTUD2, EHBP1L1, EHD1, EIF1AD, EIF2B3, EIF3B, EIF4A3, EIF4G1, EIF5A, EIF6,
ELAC2, EML4, EMSY, ENOPH1, ENTR1, EPB41, EPB41L4A, EPHA2, EPRS1, ERC2, ERCC2, ERCC6L, ERFE, ESPL1, ETF1, EXO1, EXOG, EXOSC2, EZR, F2RL1, FABP5, FADS2, FADS3, FAM91A1, FANCA,
FANCB, FANCD2, FASTKD4, FBL, FBLN2, FBN1, FBXL14, FBXO5, FEM1B, FEN1, FERMT2, FEZ2, FHDC1, FHL3, FIZ1, FLNA, FLNB, FLNC, FLRT2, FMN1, FNBP4, FOSL2, FOXA3, FTSJ3, GARS1,
GART, GAS2L1, GATAD2A, GDNF, GEMIN5, GEN1, GFM1, GJB3, GNL3, GREB1L, GRK5, GRK6, GRWD1, GTPBP4, H1-4, H2AC19, H2AC20, H2AC4, H3C1, H3C13, HARS1, HAS1, HAS2, HASPIN, HAUS6,
HAVCR2, HBEGF, HCFC1, HDGF, HEATR1, HEATR3, HEATR5A, HELQ, HES1, HK2, HMGXB3, HNRNPAB, HNRNPU, HROB, HSD17B2, HSP90AA1, HSPA4, HSPA9, HTRA2, HUS1, IARS1, ICE1, IDE, IER3, IFRD1,
IFRD2, IGFLR1, IKZF2, IL18RAP, IL24, IL33R, IMPDH1, ING5, INPP4B, INTS1, INTS15, INTS5, IPO11, IPO5, IPPK, IQGAP3, IRS1, ITGA3, ITGA7, ITGB1, ITPRIPL2, IVNS1ABP, IWS1, KCNC3, KCTD6,
KIF4A, KLF16, KLF2, KLHDC8A, KMT5A, KNL1, KNTC1, KPNB1, KTI12, L3MBTL2, LATS2, LCLAT1, LDLR, LIG3, LOXL4, LRP8, LRPPRC, LRR1, LSG1, LSM11, LTV1, LUC7L, LUZP1, LY75, LYAR,
MACIR, MAD2L1, MAFF, MAP1B, MAP1S, MAP2K3, MAP3K14, MAP6, MAPK6, MARS1, MARS2, MAST2, MAZ, MCM10, MCM2, MCM3, MCM5, MCM6, MCMBP, MCPH1, MCRIP2, MDN1, MELK, METTL16, METTL4,
MFHAS1, MFSD2A, MIER2, MINPP1, MMS22L, MOGS, MPDZ, MPHOSPH10, MPRIP, MRE11, MRPL15, MRPL47, MRPS10, MRPS15, MRPS18B, MRTO4, MSH6, MSLN, MTBP, MTF1, MTHFD1, MTHFD1L, MTHFD2, MTMR10, MTO1,
MTRR, MUTYH, MYBBP1A, MYBL2, MYC, MYO19, MYO1C, NABP1, NARS1, NAT10, NAV3, NCAM1, NCAPG, NCAPG2, NCBP1, NCLN, NCS1, NDUFAF4, NEK6, NES, NEURL4, NFKB2, NIBAN2, NIFK, NKAPL,
NME6, NOC2L, NOC4L, NOL10, NOL9, NOLC1, NOP16, NOP2, NOP56, NRAS, NRG1, NSL1, NSUN2, NUDCD3, NUP107, NUP133, NUP153, NUP155, NUP160, NUP205, NUP210, NUP214, NUP85, ODC1, OR6K2,
ORC1, OTUD4, OXSR1, PABPC4, PARD6B, PARP1, PCDH19, PCLAF, PDCD11, PDE12, PDS5A, PDSS1, PDSS2, PEX5L, PFAS, PFKL, PGS1, PHF5A, PHGDH, PHYKPL, PIGK, PIM3, PKMYT1, PKP4, PLA2G4A,
PLAUR, PLCXD2, PLK2, PMPCA, PNO1, POLA1, POLA2, POLD1, POLD2, POLD3, POLE, POLH, POLQ, POLR1A, POLR1B, POLR3A, POLR3D, POLR3E, POMGNT1, PPAN, PPAT, PPID, PPM1G, PPP1R15B, PPP6R1,
PRIM1, PRKAR2A, PRKCI, PRMT3, PRMT5, PRPF3, PRPF31, PRPF4, PRPF8, PSAT1, PSPC1, PSPH, PTGES3, PTGS2, PTPRQ, PUM3, PUS7, PWWP3B, QTRT2, RAB26, RAB30, RANBP1, RANBP2, RAPGEF2, RAPGEF6,
RASAL2, RASSF5, RBM15B, RBM19, RBM28, RCC1, RECQL4, REXO4, RFC1, RGS16, RHOB, RHOBTB3, RIF1, RIN1, RMI2, RMP64, RND1, ROS1, RPS6KA4, RRAS2, RRM1, RRP12, RRP1B, RRP9, RRS1,
RSL1D1, RTEL1, RTTN, RUBCN, RUMY1, RUVBL2, SACS, SART3, SCAF11, SDAD1, SDCBP2, SECISBP2, SEMA3E, SENP1, SEPTIN11, SERPINB2, SERPINE1, SF3A1, SF3B3, SGF29, SHB, SHLD3, SHMT1, SHMT2, SIAH2,
SKIC3, SKP2, SLC19A1, SLC19A3, SLC1A5, SLC25A22, SLC25A25, SLC29A2, SLC35A4, SLC35E1, SLC39A13, SLC52A2, SLC7A1, SLK, SLX4, SMARCA4, SMC2, SMC5, SMC6, SMG5, SMPDL3B, SMTN, SMYD5, SNAPC4, SND1,
SOCS6, SON, SPATA19, SPC24, SPIRE1, SPON1, SRC, SRM, SRPK1, SRSF2, SSRP1, STEAP2, STK40, STRN4, STYK1, SUOX, SUPT16H, SYDE1, SYNCRIP, TACC3, TADA2A, TAF2, TARS2, TASOR2, TBL2,
TBL3, TCERG1, TCF19, TCOF1, TCP1, TDG, TEAD4, TENT4A, TENT4B, TFDP1, TFIP11, TFRC, THBS1, TIMM50, TINAGL1, TIPIN, TJAP1, TK1, TMCC3, TMPO, TMT1B, TNC, TNFAIP1, TNFAIP3, TNK2,
TNPO1, TNRC6A, TNS3, TOMM40, TOMM70, TOP2A, TOPBP1, TPBG, TPM4, TPR, TPST2, TRIB3, TRIM16, TRIM27, TRIM28, TRIM39, TRIP10, TRIP13, TRMT2A, TRUB1, TSC22D2, TSPAN9, TSR1, TTC7A, TTLL4,
TUBB1, TXNRD3, TYMS, U2AF1, UBASH3B, UBE2J2, UBE3C, UBIAD1, UBL4A, UBR5, UBTD2, UCHL5, UCK2, UGCG, UHRF1, UMPS, UNG, URB1, URB2, USP10, USP15, USP24, USP37, USP39, USP48,
USP7, USP9X, USPL1, UTP14A, UTP20, VARS1, VCL, WDHD1, WDR12, WDR18, WDR3, WDR43, WDR46, WDR5, WDR55, WDR74, WNK1, WNT7A, WNT7B, WSB1, XPO4, XPO5, XPO6, XPOT, YARS1,
YARS2, YBX3, YRDC, ZBED4, ZBTB18, ZBTB35, ZC3H15, ZFP36L2, ZNF280C, ZNF7, ZNF800, ZNHIT6, ZYX
